# CPC013 HA1E 6H-BRD-K06623064-10.0

Organism: Homo sapiens
Source: Enrichr library LINCS L1000 Chem Pert
Set type: genes differentially expressed after treatment with a drug or compound
Resource: https://clue.io/

Up-regulated or higher (56):
AAK1, ACTL7A, AGER, AKR7A3, ALDH3A1, ANO10, APOA1, ARHGAP26, ARHGEF10, CACNA1I, CEBPZ, CRY2, CUL9, CXCL2, DNTTIP2, DTNA, EHD2, EIF4B, EPS15, ERG28, ESR1, GAPDH, HAVCR1, HSPG2, HUNK,
IFNGR1, INHBE, INVS, IQSEC3, ITGA2B, KCNQ2, KDM4A, KDM4C, KRT6A, LDLRAP1, LHX1, LSM14A, MAB21L1, MACO1, MAPRE3, NEMP1, NPAS2, NPM1, NPR2, NR0B1, NR0B2, NRG1, NUDT21, PTK2B, RNF34,
SYNRG, TAF6, VIPAS39, WASHC3, WFDC8, XK

Down-regulated or lower (35):
AP4E1, APOC4, APOE, ARHGAP11A, ARL3, ARL4D, ASGR2, ASH1L, ATP9A, ATXN10, BRCA2, C11orf71, C9, CEP83, CIB2, CREBBP, CROCC, CYP1A1, CYP2A7, CYP4B1, DSCR4, EPHB1, EXOC3, FAM20B, FAM222B,
GATA3, HCG4, LINC01565, NOP14-AS1, OXA1L, PGRMC1, RAB27A, RAP1GAP, SH3BP5, TBC1D31
